Organism: Homo sapiens
Source: Harmonizome dataset Tahoe Therapeutics Tahoe 100M Perturbation Atlas
Set type: drug perturbation
Association: gene-drug perturbation associations by differential expression of gene following drug perturbation
Measurement: gene expression by RNA-seq

Increased expression (100):
TMSB10, MT2A, HSPA5, VIM, AHNAK, COL1A1, GAPDH, CDH13, FTL, IGFBP3, CADM1, RPL35A, NDRG1, JARID2, RPS8, RPS19, IER3, RPLP1, SPOCK1, MT1X, ACTG1, LGALS1, COL7A1, HLA-B, RPL23,
MARCKS, RPL19, RPL36, ITGA5, H1-0, EXT1, RPS21, RPL28, COL6A2, RPL5, LOX, RRBP1, VCL, S100A9, ANKRD11, TUBB, RPL8, RPLP2, GARS1, EGR1, RPL11, RPS6, EIF4A1, SLC39A14, SQSTM1,
TIMP1, SLC38A2, CAVIN1, ATXN1, RPS20, LOC112694756, PLEC, HDLBP, DCBLD2, COL6A1, RPL12, RPL26, LHFPL2, HDAC9, RPLP0, EEF1D, P4HA2, RPL34, RPS11, GNAS, RPS14, RPS23, RPL31, RPL35, SP100,
RPS16, NALF1, RPL18, COL6A3, SH3BGRL3, ASPH, TPT1, RPS24, TPI1, LMNA, VDAC1, LPP, ISG15, RPS15, TOP1, PFN1, RPL30, HLA-A, RPS3, RPS4X, GNAI2, CAPZB, CTNND1, RACK1, NPAS2

Decreased expression (100):
STC1, HSP90B1, ITGA2, CD44, ERRFI1, VEGFA, FN1, SERPINE1, PLOD2, ITGB1, CXCL8, RPS2, SPARC, NAMPT, ARRDC3, TGFBI, NR3C1, VCAN, IGFBP7, HSP90AB1, POSTN, STAT1, ELL2, TFPI, NPM1,
ATP13A3, ANTXR2, INHBA, TPM4, PTK2, LOXL2, SQLE, SMAD3, KLF7, SEMA3C, F3, PDIA3, KMT2E, DPYSL3, ESYT2, PDIA6, HMGCS1, MICAL2, IL6, POTEF, LDHA, DSTN, P4HA1, MYH9, ABLIM3,
CANX, KDM7A, P4HB, TMF1, GOLGA4, TRIO, ACTR2, BZW1, MBOAT2, RTN4, DST, PPFIBP1, IFIT3, FCHSD2, APP, MX2, TNIP1, LAMB1, VPS13B, PHC3, DOCK5, WWTR1, UACA, MSN, ARHGAP29,
IFNGR1, SLC5A3, HIVEP2, MAP4, RLF, IFIT2, IL6ST, PABPC1, RASA2, YEATS2, EDIL3, PDE10A, NKTR, RB1CC1, MLF1, ARF4, TTC3, YWHAQ, FAM219A, SOCS5, RPL3, CYP51A1, ANXA5, UBR5, PCBP2

Gene list: Hexylresorcinol_HS-578T
Hexylresorcinol perturbation in HS-578T cell line (Tahoe Therapeutics)
